propofol-6707
Homo sapiens, Harmonizome dataset CMAP Signatures of Differentially Expressed Genes for Small Molecules

Set type: small molecule perturbation
Association: gene-small molecule associations by differential expression of gene following small molecule perturbation
Measurement: gene expression by microarray

Increased expression (99):
THSD7A, APC, BRSK2, LLPH, IGFBP7, TNS1, FZR1, ADGRE2, MSX2, TLR4, CHRNA9, CRMP1, IGSF6, HOXC4, CSPG4, CD58, GSTT4, TRIM10, DNMT3A, RAB36, FAM234B, A1CF, FLT3LG, ZBTB20, EPS8L1,
RUNX1, OASL, DZIP1, CHRNE, ERAP1, PADI1, ZBTB17, NF1, TENT5C, ATN1, BMP3, MVD, RND2, CASS4, LTBP4, ZNF500, HEMK1, IL16, CFAP43, HOXD11, ZNF214, GPR19, FCGR2B, ZZEF1, TXNRD2,
SSX7, B3GALT1, ARHGAP22, BMP7, TLR1, DCT, FCGR3B, BBC3, RBM12B-AS1, COL9A2, FOS, CAVIN1, KCNE2, PTCRA, GPR75, COBL, ZNF783, EDA, CCDC170, OSGIN1, PTPRB, KCNJ5, UPK1B, KCNV1, TADA3,
DNAI4, SCNN1A, SNCA, SLC2A9, MYOZ3, PLXNB3, MYH14, MFAP3L, CHI3L2, PRKG1, KCNQ3, IGF1, HSD17B6, IL12B, PPIL2, CNGB3, HAUS5, TTC38, MMP24, IL6R, SPTB, PROX1, ADAM23, PIN1P1

Decreased expression (98):
AGPAT4, ANKRD2, APLP1, ARHGAP5, ARHGEF1, ASPSCR1, ATAT1, B3GNT3, BEX1, C14orf93, CAMTA2, CCP110, CEL, CEP131, CHRDL1, CLCN6, CLUHP3, CNTLN, CORO1A, CYP2R1, DENND3, DFFB, DNMT3B, DYNC2H1, EFNB1,
ERMP1, ERN2, F3, FAABTP, FAAP100, FAM204A, FANCC, FARP2, FAT4, FLCN, FZD6, GSTA3, GUSBP3, H1-6, HAMP, HDAC7, HIVEP3, HNRNPA3P1, HOOK1, HP1BP3, IFI6, IL36RN, IRAK4, KLHL28, KMT5A,
LDAF1, LOC100287590, LRRC61, MANBA, MOXD1, MRPL44, MRPS18C, MUC3A, NAA80, NAG18, NFKBIL1, ODF2, OR2F1, OSMR, PCDHGB5, PDE8B, PIM2, PLAG1, PLD2, POLA1, PRF1, PTGS2, R3HCC1L, SCAMP5, SH3TC2,
SLC9A2, ST3GAL5, STX5, TAOK1, TBL1XR1, TBX19, TIMM50, TINAGL1, TMEM131L, TNFSF12, TRPM4, TRPV6, TXLNG, USP19, VEZT, WDR25, WDR33, YOD1, ZBTB6, ZFAND3, ZNF141, ZNF408, ZNF629
